Azaribine-750 mg/kg in CMC-Rat-Heart-1d
Rattus norvegicus, Enrichr library DrugMatrix

Set type: genes differentially expressed in rat or human cells and tissues after a compound
Resource: https://ntp.niehs.nih.gov/drugmatrix/

Up-regulated or higher (302):
Hopx, Lmod2, Wbp2, Galnt2, Ccnt2, Rnf10, Qki, Vamp5, Kmt5c, Gtf2h5, Ube2g1, Rps17, Rrad, Cldnd1, Pcbp1, Thada, Plpp7, Cox7b, Itm2c, Ppp3ca, Rai14, Bag3, Adipor2, Nrep, Gja1,
Ubl3, Ybx1, Desi2, Add3, Mrps35, Apoo, Nsmaf, Rbpms2, Fitm2, Ube2b, Samm50, Camk2g, Trim63, Myadm, Zbtb7a, Zfp330, Cox8b, Cavin1, Banf1, Ppp1ca, Slc25a4, Cxxc5, Eef1b2, Paqr6, Cacna2d1,
Nap1l4, Kgd4, Adora3, Ankmy2, Arhgef12, Dync1li2, Itgb1bp2, Cox10, Akap4, Gda, Hrc, Rpl23, Dusp7, Slc7a9, Ddx27, Gatad2b, Htra3, Tjp1, Timm17a, Amfr, Tnni3, Plpp3, Ndufb7, Cdk11bl1, Slc16a1,
Myo9b, Ints13, Zfp36l1, Uqcrh, Apln, Armc10, Cct2, Cpd, Pkig, Fads3, Suclg1, Tubb4b, Ppp2cb, Aqp7, Mrfap1, Bckdhb, Pcmtd2, Nptxr, Pole4, Rpl39, Dlc1, Spink8, Tns1, Rbpms, Irx4,
Lsm14a, Coq9, Tmod3, Tmem11, Podxl, Gnao1, Ndufb5, Cox6a2, Stat3, Clpx, Tmem256, Clcn1, Map2k1, Atp5mc3, Mrpl43, Coa5, LOC690109, Etf1, Cnot7, Secisbp2l, Nedd8, Etfb, Daam1, Mrpl53, Pex19,
Mtdh, Fhl2, Mrpl18, Mrps28, Casq1, Hnrnpm, Psmd6, Hip1, Mrpl45, Fam162a, Luc7l2, Lman1, Ehd4, Rpl32, Psmd4, St3gal6, Timm21, Sub1, Tmem147, RT1-DMb, Sorbs2, Ndufb8, Col6a3, Mrpl42, Rhoc,
Prkaa2, Map3k12, Fth1, Atp5f1a, Nf1, Pts, Sh3bgr, Med1, Srrm2, RT1-Da, Sert1, Ccnd2, Hspa5, Zdhhc20, Msi2, Hspb6, Trappc5, Rock2, Araf, Bmpr2, Tle5, Cox14, Stmn1, Klf9, Aifm1,
Eif5, Tm9sf2, Mrps27, Snw1, Hadhb, Aldh6a1, Ttn, Sdhb, Tcf4, Lynx1, Adamts1, Msl2, Anp32a, Coq10a, Cisd1, Psma6, Ddc, Fam174a, Kmt5a, Rnpep, Cavin2, Pyroxd2, Pecr, Vegfa, Cisd2,
Gpr21, Txnip, Wdr1, Atp5f1c, Paics, Ndufa3, Eif3a, Cdc50a, Higd2a, Ldb3, Selenoh, Isg20l1, Ddi2, Acaa2, Dusp2, Ddx6, Tmem126a, Slc6a18, Tsc22d4, Atp5mc1, Tacr1, Mrpl16, Srgn, Fyttd1, Gbe1,
Cpne3, Cul3, Ndufb11, Col5a1, Tagln2, Stmp1, Txn1, Sar1b, Klf7, Cyp26b1, Pfdn1, Mef2a, Rpp14, Pnrc1, Csde1, Ddx24, Foxa3, Vdac3, Cdc42, Ppa1, Acadvl, Ccdc47, Rab4a, Atp2b1, Wbp1l,
Sertad2, Bpnt1, Irf2bpl, Fcf1, Hmga2, Rtl8a, Mrpl30, Rps20, Scn7a, Rgs5, Klf6, Mxd4, S100a16, Gadd45a, Ndufa5, Wdr83os, Lig1, Hbs1l, Mcrip2, Psmb3, Kcnk3, Mkks, Txlnb, Schip1, Efr3a,
Sox18, Gnb1, Adprs, Psma4, Park7, Nexn, Btf3, Gabarap, Habp4, Kcnt1, Cdk19, Zfx, Nfib, Marcks, Zeb1, Mrpl28, Cavin3, LOC120101643, Clic2, Mypn, Tmed7, Eif3g, Dst, Fh, Oxr1,
Cd74, Serf2

Down-regulated or lower (298):
Cryab, Tmcc2, Selenop, Atp5pb, Uqcc2, Psme2, Git1, Inpp5a, Decr1, Abi1, Acads, Mknk1, Macrod1, Tln1, Cd63, Got2, Ctbp1, Ltbp4, Gstp1, Fam76a, Atp5f1d, Rps15, Vegfb, Polr2f, Ugp2,
Obscn, Amhr2, Acot13, Khk, Alox15, Clu, Penk, Chmp5, Crat, Psmc1, Phospho1, Nek7, Nudt4, Idh3g, Rpl12, Pklr, Akt1, Cox5a, Ndfip1, Clns1a, Abhd8, Lamp1, Cs, Bsg, Sptbn1,
Nme2, Dennd2b, Hspb8, Ibsp, Ppfibp1, Sorbs1, Acadm, Mrps5, Mlip, Cltc, Nnt, Dstn, Xpo7, Babam2, Smtn, Ndufaf3, Psmc5, Pgk1, Nav1, Tln2, Atp5mc2, Jam2, Ywhah, P4hb, Egln3,
Pmp22, Wdr12, Cycs, Copb2, Prdx2, Tmem14c, Plcd1, C1qbp, Ppp1cc, Ucp2, Katnbl1, Vkorc1, Immt, Ccdc80, Phpt1, Lhfpl6, Urgcp, Mdh2, Dsp, Ccng1, Acox1, Adamtsl4, Bckdk, Tmem82, Smim7,
Lrpprc, Tpm1, Pfkm, Myh11, Dcn, Zfp219, Pgp, Rpl10, Rack1, Tuba1b, Alas1, Myl3, Smpd1, Acadl, Ppp1cb, Flna, Copa, Adprhl1, Ghdc, Myh9, Dram2, Med25, Plec, Raly, Ldhb,
RGD1564906, Strn4, Sod1, Mgp, Tmed9, Rcan2, Pccb, Depp1, Mfn2, Pgap6, Retsat, Oxa1l, Ldhal1, Dek, Eef2, Jtb, Nlgn2, Fbxw5, Dctn5, Scn1b, Hspb7, Ndufb10, Coq3, Lamb2, Anxa5,
Gyg1, Rps19, Cog2, Dhrs11, Snx3, Txndc15, Dusp3, Kiaa1191, Mpst, Arl6ip5, Slc25a3, Gpc1, Csrp3, Ap2m1, Tmem38a, Tgfb3, S100a4, Slc12a7, Kank1, Sparcl1, Pdk2, Acsl1, Pcsk6, Hspa8, Serpini2,
Yipf5, Acta1, Camk1, Sparc, Lzts2, Rps8, Tnni3k, Gypc, Pgam1, Gclm, Bri3, Prdx1, Tpt1, Rps3a, Urod, Gmpr, Akt2, Slc6a8, Slain2, Ccdc141, Bzw2, Eln, Sdcbp, Col4a1, Ppif,
Farsb, Wsb2, Pde4dip, Ctsd, Rmi1, Vim, Itga7, Cd36, Lamtor1, Kdelr1, Uqcrc2, Stard7, Wls, Pabir1, Ccn3, Tagln, Gpx3, RGD1561181, Rpl10a, Cidea, Pln, Nptn, Dkk3, Alas2, Sec31a,
Dhrs7c, Atp5mf, Ndufa10l1, Fhl1, Mettl3, G0s2, Dlat, Dennd5a, Rnf19a, Hacd1, Shank3, Mrps7, Ehd2, Mylk3, Plat, Acta2, Mybpc3, Postn, Asic3, Arid2, Anp32e, Akr1a1, Cpt1b, Psme1, Miga2,
Csrp1, Sugp2, Tmod4, Actn2, Mpc1, Dpp7, Fblim1, Loxl1, Psmc4, Mmp2, Rpsa, Mtus1, Sccpdh, Prph, Rhog, Cops6, Hk1, Ckm, Calm2, Shmt2, Slc4a3, Eci3, Phldb1, Chchd3, Tspan3,
Hcfc1r1, Atp5po, Pttg1ip, Gsta2, Egln1, Cpt2, Xirp1, Mdh1, Ppp2r1b, Cav1, C1qb, Psmd11, Hadh, Chkb, Tmem69, Pdk1, Cops4, Apoe, Ldha, Ifngr1, Slc2a4, Nr0b2, Scp2
